Organism: Homo sapiens
Source: Harmonizome dataset NIBR DRUG-seq U2OS MoA Box Gene Expression Profiles
Set type: drug perturbation
Association: gene-drug perturbation associations by differential expression of gene following drug perturbation
Measurement: gene expression by RNA-seq

Increased expression (43):
KRTAP2-3 LAGE3 PHLDA2 PTPMT1 DMKN HRNR CRYAB ATOX1 S100A2 MYL2 TIMP1 APOBEC3B MUC5AC MFGE8 BAD UPP1 MZT2A TNNT1 PPDPF RPS15 TAGLN ASL TNNI3 ZNF593 INSL4
IDH2 VAMP8 LCE1B SCARA3 GUSB CSTB HMOX2 MRPS11 MRPS34 RPP21 CLMB NPDC1 BCL7C PDLIM4 RPS19BP1 ATP6V0B OTUD5 CKB

Decreased expression (67):
- DHRS2 (dehydrogenase/reductase 2)
- TMSB4X (thymosin beta 4 X-linked)
- RTKN2 (rhotekin 2)
- HNRNPD (heterogeneous nuclear ribonucleoprotein D)
- YBX1 (Y-box binding protein 1)
- PGK1 (phosphoglycerate kinase 1)
- VIM (vimentin)
- HNRNPA2B1 (heterogeneous nuclear ribonucleoprotein A2/B1)
- EEF1A1 (eukaryotic translation elongation factor 1 alpha 1)
- MCM3 (minichromosome maintenance complex component 3)
- ANXA2 (annexin A2)
- AKT3 (AKT serine/threonine kinase 3)
- HNRNPDL (heterogeneous nuclear ribonucleoprotein D like)
- GINS2 (GINS complex subunit 2)
- HMGB2 (high mobility group box 2)
- LDHA (lactate dehydrogenase A)
- HNRNPF (heterogeneous nuclear ribonucleoprotein F)
- GLS2 (glutaminase 2)
- PTMA (prothymosin alpha)
- CENPF (centromere protein F)
- YWHAQ (tyrosine 3-monooxygenase/tryptophan 5-monooxygenase activation protein theta)
- DEPDC1B (DEP domain containing 1B)
- FAM107B (family with sequence similarity 107 member B)
- RBFOX2 (RNA binding fox-1 homolog 2)
- CTNNA1 (catenin alpha 1)
- ACKR3 (atypical chemokine receptor 3)
- CSDE1 (cold shock domain containing E1)
- PRELID3A (PRELI domain containing 3A)
- PAPOLA (poly(A) polymerase alpha)
- NPM1 (nucleophosmin 1)
- PPM1A (protein phosphatase, Mg2+/Mn2+ dependent 1A)
- METTL9 (methyltransferase 9, His-X-His N1(pi)-histidine)
- NONO (non-POU domain containing octamer binding)
- MCM6 (minichromosome maintenance complex component 6)
- COA4 (cytochrome c oxidase assembly factor 4 homolog)
- ZNF22 (zinc finger protein 22)
- ENOPH1 (enolase-phosphatase 1)
- LIMS1 (LIM zinc finger domain containing 1)
- CNN3 (calponin 3)
- HNRNPC (heterogeneous nuclear ribonucleoprotein C)
- GSE1 (Gse1 coiled-coil protein)
- RBM12 (RNA binding motif protein 12)
- EDN2 (endothelin 2)
- MSANTD3 (Myb/SANT DNA binding domain containing 3)
- RAB14 (RAB14, member RAS oncogene family)
- HSP90AB1 (heat shock protein 90 alpha family class B member 1)
- ASF1A (anti-silencing function 1A histone chaperone)
- SRSF1 (serine and arginine rich splicing factor 1)
- ZNF32 (zinc finger protein 32)
- SRSF3 (serine and arginine rich splicing factor 3)
- HMBOX1 (homeobox containing 1)
- CDKN3 (cyclin dependent kinase inhibitor 3)
- RBM39 (RNA binding motif protein 39)
- NSUN2 (NOP2/Sun RNA methyltransferase 2)
- KTN1 (kinectin 1)
- SLC6A16 (solute carrier family 6 member 16)
- SCFD2 (sec1 family domain containing 2)
- IRF2BP2 (interferon regulatory factor 2 binding protein 2)
- TTC8 (tetratricopeptide repeat domain 8)
- IMPA2 (inositol monophosphatase 2)
- CHD4 (chromodomain helicase DNA binding protein 4)
- KIF5B (kinesin family member 5B)
- BNIP3L (BCL2 interacting protein 3 like)
- CENPVL3 (centromere protein V like 3)
- LMAN2L (lectin, mannose binding 2 like)
- HNRNPA1 (heterogeneous nuclear ribonucleoprotein A1)
- RHOA (ras homolog family member A)

Gene list: BC-56-CP81_1uM
Dose=1uM, Adefovir Dipivoxil (Novartis, 60871)
Link: https://pubchem.ncbi.nlm.nih.gov/compound/60871
